Gene set: BRD-K10705233_GW405833 hydrochloride_SKMEL1_6.0_h_40.0_um
Species: Homo sapiens
Database: Harmonizome dataset LINCS L1000 CMAP Signatures of Differentially Expressed Genes for Small Molecules
Set type: small molecule perturbation
Association: gene-small molecule associations by differential expression of gene following small molecule perturbation
Measurement: gene expression by L1000 assay

Increased expression (78):
- SERPINA5 (serpin family A member 5)
- CDC50B (cell division cycle 50 P4-ATPase accessory subunit B)
- RAB25 (RAB25, member RAS oncogene family)
- CYP2E1 (cytochrome P450 family 2 subfamily E member 1)
- COG7 (component of oligomeric golgi complex 7)
- IPO13 (importin 13)
- GOLGA8B (golgin A8 family member B)
- SLC24A3 (solute carrier family 24 member 3)
- NT5E (5'-nucleotidase ecto)
- LYZ (lysozyme)
- ALB (albumin)
- VAMP1 (vesicle associated membrane protein 1)
- AMIGO2 (adhesion molecule with Ig like domain 2)
- MBTPS1 (membrane bound transcription factor peptidase, site 1)
- MEIS2 (Meis homeobox 2)
- SERPINA1 (serpin family A member 1)
- TF (transferrin)
- CEP57 (centrosomal protein 57)
- APP (amyloid beta precursor protein)
- SOCS2 (suppressor of cytokine signaling 2)
- POSTN (periostin)
- MYBL1 (MYB proto-oncogene like 1)
- ANXA1 (annexin A1)
- DENND1B (DENN domain containing 1B)
- CHN2 (chimerin 2)
- HLA-DQA1 (major histocompatibility complex, class II, DQ alpha 1)
- PIK3R1 (phosphoinositide-3-kinase regulatory subunit 1)
- GALNT3 (polypeptide N-acetylgalactosaminyltransferase 3)
- 1060P11.3
- PDE8B (phosphodiesterase 8B)
- FCGBP (Fc gamma binding protein)
- PEG10 (paternally expressed 10)
- IGFBP5 (insulin like growth factor binding protein 5)
- ACTN1 (actinin alpha 1)
- IFI16 (interferon gamma inducible protein 16)
- F13A1 (coagulation factor XIII A chain)
- CADM1 (cell adhesion molecule 1)
- SPINK1 (serine peptidase inhibitor Kazal type 1)
- CRYBG1 (crystallin beta-gamma domain containing 1)
- VEGFA (vascular endothelial growth factor A)
- PLCB1 (phospholipase C beta 1)
- SDC2 (syndecan 2)
- BHLHE41 (basic helix-loop-helix family member e41)
- MET (MET proto-oncogene, receptor tyrosine kinase)
- ARHGDIB (Rho GDP dissociation inhibitor beta)
- LRRC17 (leucine rich repeat containing 17)
- CD74 (CD74 molecule)
- RGS10 (regulator of G protein signaling 10)
- CRABP2 (cellular retinoic acid binding protein 2)
- S100P (S100 calcium binding protein P)
- SEMA3C (semaphorin 3C)
- IL17RB (interleukin 17 receptor B)
- NELL2 (neural EGFL like 2)
- ENC1 (ectodermal-neural cortex 1)
- LOXL2 (lysyl oxidase like 2)
- EPHA3 (EPH receptor A3)
- PRUNE1 (prune exopolyphosphatase 1)
- LAPTM5 (lysosomal protein transmembrane 5)
- MOXD1 (monooxygenase DBH like 1)
- RHOBTB3 (Rho related BTB domain containing 3)
- WNT5A (Wnt family member 5A)
- MKNK1 (MAPK interacting serine/threonine kinase 1)
- NIBAN1 (niban apoptosis regulator 1)
- IGL (immunoglobulin lambda locus)
- RASA1 (RAS p21 protein activator 1)
- IGHM (immunoglobulin heavy constant mu)
- CEMIP (cell migration inducing hyaluronidase 1)
- UBE2E3 (ubiquitin conjugating enzyme E2 E3)
- SEC63 (SEC63 protein translocation regulator)
- KRT19 (keratin 19)
- MXRA5 (matrix remodeling associated 5)
- CCL5 (C-C motif chemokine ligand 5)
- VTCN1 (V-set domain containing T cell activation inhibitor 1)
- LPAR6 (lysophosphatidic acid receptor 6)
- NCAM1 (neural cell adhesion molecule 1)
- RFTN1 (raftlin, lipid raft linker 1)
- CD302 (CD302 molecule)
- GOLGA8A (golgin A8 family member A)

Decreased expression (78):
ABCC4 ABLIM1 AKR1B1 ALDH1A1 ALDOA AMACR ARHGEF10 ARID4B ATP6V1D BAALC BANK1 BPHL C2CD2 C2CD5 CARHSP1 CCND1 CCNG2 CD24 CHI3L1 CKS2 CLIC4 CLIP2 CLU CRYAB CXCL1
DDX3Y DUSP1 DYNLL1 ELOVL5 ENPP2 ETNK1 FABP5 FAM30A FHL1 FXYD2 GAL GJA1 GSTA4 GSTP1 H2BC8 HMGCS1 HSPA2 HTATIP2 IMPA2 JPT1 MACF1 MAP7 MGST3 MIPEP MRPS30
ODC1 PDLIM5 PDZK1IP1 PFKP PIP PRDX1 PSPH QDPR RALGDS RGS5 RPL37A SERPINI1 SLC6A8 SOX4 SPINK2 TM4SF1 TMEM14A TMSB15A TSC22D1 TUBA1A TUBB2A TUBB2B TUBB3 TUBB4B UBE3C
UCHL1 VCAM1 ZBTB20
